Infigratinib_NCI-H23
Homo sapiens, Harmonizome dataset Tahoe Therapeutics Tahoe 100M Perturbation Atlas

Infigratinib perturbation in NCI-H23 cell line (Tahoe Therapeutics)

Set type: drug perturbation
Association: gene-drug perturbation associations by differential expression of gene following drug perturbation
Measurement: gene expression by RNA-seq

Increased expression (100):
AKAP12, ITPR2, ERRFI1, YBX3, THSD4, ERO1A, IFI6, TANC2, LDHA, GRAMD1B, OSMR, AFF3, HMGA2, PYGL, PDE10A, GBE1, EIF2AK2, TPM4, DOCK5, SEMA3C, PHLDB2, DSPP, PITPNC1, PARP14, ATXN1,
VCL, EGFR, HSP90AA1, EXOC4, FNDC3B, RPS18, HNRNPA3, PDE4D, TPM3, WWOX, PDLIM5, KRT18, ASAP1, MTHFD1L, FMNL2, NCOA7, FTH1, ITGA2, TPI1, BZW1, SCD, MT2A, SVIL, TRIM9, MCL1,
PPFIBP1, PNPT1, CACNA2D1, LPP, HIVEP2, CDCP1, RASSF8, EIF4G3, FOS, PRKCE, CUX1, SHANK2, CSGALNACT1, NLGN1, PHLDA1, STC1, YBX1, MACF1, HLA-B, BNC2, HNRNPA1, ATP11A, KCNMA1, BIRC3, EHBP1,
POTEF, DPYSL2, ITGB1, LOXL2, ATP13A3, PRELID2, TCIM, RYR3, NT5E, RNF213, FAM13A, TAS2R14, PLOD2, SHC1, SMAD3, MAP3K20, TNFAIP8, PRH1, DST, WWTR1, COXFA4L3, YWHAZ, CANX, COL5A2, BMP5

Decreased expression (100):
GAPDH TFPI2 UBC RPS27A EEF2 TXNRD1 PTMA POLR2A TMSB10 RPL23 RPS3 PABPC1 EIF4A1 HSPA5 RPS8 RPL37A RPS29 RPS21 RPL37 NIPBL CALM2 RPS15 RBM25 OGA PPFIA1
MARCHF4 ZFAND3 KDM3A WSB1 RTN4 PHIP RPL9 EIF1 NFAT5 RPS13 TPT1 RPL5 RPS10 TOP2A RPL26 GOLGA4 PPP2R5E PRRC2C RPL35A ARL6IP1 ZCCHC7 BRD2 PCBP2 ASH1L HSP90AB1
NUCKS1 TAX1BP1 RPL31 PIP5K1A ATP5F1B RPS25 NCAPD2 RPS23 NUFIP2 KMT2C RPL13A PPP1R12A RPL11 SMC4 RPLP2 RPL12 DCAF7 AHCYL1 SRRM1 SFPQ ATXN2 KDM2A WNK1 XPO1 PLCB4
FUT8 GATAD2B GPHN RPL28 SRSF11 IGF2BP3 SLC38A2 XRCC5 RB1CC1 CTTN MIS18BP1 MARCHF6 RPL34 NAP1L1 ZNF638 RPL38 MYL12A RPL8 PPP6R3 MKI67 SRPK2 HSP90B1 COG5 ZMYM2 RPL19
